2-deoxy-D-glucose-344
Homo sapiens, Harmonizome dataset CMAP Signatures of Differentially Expressed Genes for Small Molecules

Set type: small molecule perturbation
Association: gene-small molecule associations by differential expression of gene following small molecule perturbation
Measurement: gene expression by microarray

Increased expression (100):
- CASP1 (caspase 1)
- CRYAB (crystallin alpha B)
- EIF2AK3 (eukaryotic translation initiation factor 2 alpha kinase 3)
- VEGFA (vascular endothelial growth factor A)
- GPR87 (G protein-coupled receptor 87)
- GRK2 (G protein-coupled receptor kinase 2)
- SEC24D (SEC24 homolog D, COPII component)
- AREG (amphiregulin)
- GRIK5 (glutamate ionotropic receptor kainate type subunit 5)
- HSPA13 (heat shock protein family A (Hsp70) member 13)
- CD55 (CD55 molecule (Cromer blood group))
- SLC25A28 (solute carrier family 25 member 28)
- MARS1 (methionyl-tRNA synthetase 1)
- BCLAF1 (BCL2 associated transcription factor 1)
- BET1 (Bet1 golgi vesicular membrane trafficking protein)
- IL15RA (interleukin 15 receptor subunit alpha)
- SH3BP2 (SH3 domain binding protein 2)
- MZF1 (myeloid zinc finger 1)
- LUZP4 (leucine zipper protein 4)
- DNAJB9 (DnaJ heat shock protein family (Hsp40) member B9)
- HUS1 (HUS1 checkpoint clamp component)
- RRP12 (ribosomal RNA processing 12 homolog)
- TANC2 (tetratricopeptide repeat, ankyrin repeat and coiled-coil containing 2)
- SEC22B (SEC22 homolog B, vesicle trafficking protein)
- KCNJ9 (potassium inwardly rectifying channel subfamily J member 9)
- RUNX1 (RUNX family transcription factor 1)
- TRIO (trio Rho guanine nucleotide exchange factor)
- BRAP (BRCA1 associated protein)
- ANKRD40 (ankyrin repeat domain 40)
- JUN (Jun proto-oncogene, AP-1 transcription factor subunit)
- SPAG11A (sperm associated antigen 11A)
- TSC22D3 (TSC22 domain family member 3)
- SON (SON DNA and RNA binding protein)
- FNDC3A (fibronectin type III domain containing 3A)
- SEC23B (SEC23 homolog B, COPII component)
- SIL1 (SIL1 nucleotide exchange factor)
- TRIM2 (tripartite motif containing 2)
- BAIAP2 (BAR/IMD domain containing adaptor protein 2)
- NFIL3 (nuclear factor, interleukin 3 regulated)
- SERP1 (stress associated endoplasmic reticulum protein 1)
- SLC1A4 (solute carrier family 1 member 4)
- CHERP (calcium homeostasis endoplasmic reticulum protein)
- SLC20A2 (solute carrier family 20 member 2)
- RBL2 (RB transcriptional corepressor like 2)
- COG5 (component of oligomeric golgi complex 5)
- FOSL2 (FOS like 2, AP-1 transcription factor subunit)
- HSPA5 (heat shock protein family A (Hsp70) member 5)
- C1orf159 (chromosome 1 open reading frame 159)
- CHAC1 (ChaC glutathione specific gamma-glutamylcyclotransferase 1)
- MBNL2 (muscleblind like splicing regulator 2)
- DUSP10 (dual specificity phosphatase 10)
- CCDC7 (coiled-coil domain containing 7)
- PTPN7 (protein tyrosine phosphatase non-receptor type 7)
- PCGF1 (polycomb group ring finger 1)
- SMC5 (structural maintenance of chromosomes 5)
- PRDM14 (PR/SET domain 14)
- ATXN1 (ataxin 1)
- OGT (O-linked N-acetylglucosamine (GlcNAc) transferase)
- MIS12 (MIS12 kinetochore complex component)
- CSGALNACT2 (chondroitin sulfate N-acetylgalactosaminyltransferase 2)
- ARHGEF10L (Rho guanine nucleotide exchange factor 10 like)
- CEBPB (CCAAT enhancer binding protein beta)
- GADD45A (growth arrest and DNA damage inducible alpha)
- DDX17 (DEAD-box helicase 17)
- DDIT4 (DNA damage inducible transcript 4)
- MNT (MAX network transcriptional repressor)
- ERCC4 (ERCC excision repair 4, endonuclease catalytic subunit)
- JOSD1 (Josephin domain containing 1)
- HPS1 (HPS1 biogenesis of lysosomal organelles complex 3 subunit 1)
- HMGN4 (high mobility group nucleosomal binding domain 4)
- ATG13 (autophagy related 13)
- TMED7 (transmembrane p24 trafficking protein 7)
- PARVA (parvin alpha)
- RPS2 (ribosomal protein S2)
- ASNS (asparagine synthetase (glutamine-hydrolyzing))
- OR7E156P (olfactory receptor family 7 subfamily E member 156 pseudogene)
- CEBPG (CCAAT enhancer binding protein gamma)
- AHI1 (Abelson helper integration site 1)
- ALDH3B2 (aldehyde dehydrogenase 3 family member B2)
- SMARCA2 (SWI/SNF related BAF chromatin remodeling complex subunit ATPase 2)
- FERMT2 (FERM domain containing kindlin 2)
- KLF10 (KLF transcription factor 10)
- HERPUD1 (homocysteine inducible ER protein with ubiquitin like domain 1)
- DXO (decapping exoribonuclease)
- C10orf88 (chromosome 10 open reading frame 88)
- DBR1 (debranching RNA lariats 1)
- SSUH2 (ssu-2 homolog)
- TGFB2 (transforming growth factor beta 2)
- MTRR (5-methyltetrahydrofolate-homocysteine methyltransferase reductase)
- TXNIP (thioredoxin interacting protein)
- NUCB1 (nucleobindin 1)
- SLC7A11 (solute carrier family 7 member 11)
- PSPH (phosphoserine phosphatase)
- HINFP (histone H4 transcription factor)
- TXNL4A (thioredoxin like 4A)
- NEDD9 (neural precursor cell expressed, developmentally down-regulated 9)
- CRYAA (crystallin alpha A)
- MEX3C (mex-3 RNA binding family member C)
- CNP (2',3'-cyclic nucleotide 3' phosphodiesterase)
- SLC17A7 (solute carrier family 17 member 7)

Decreased expression (97):
- ACOT13 (acyl-CoA thioesterase 13)
- ACSF2 (acyl-CoA synthetase family member 2)
- AGMAT (agmatinase (putative))
- ARSF (arylsulfatase F)
- ATF7IP2 (activating transcription factor 7 interacting protein 2)
- ATP1B2 (ATPase Na+/K+ transporting subunit beta 2)
- BTBD2 (BTB domain containing 2)
- BTN1A1 (butyrophilin subfamily 1 member A1)
- CA7 (carbonic anhydrase 7)
- CBR1 (carbonyl reductase 1)
- CBX8 (chromobox 8)
- CCNE1 (cyclin E1)
- CFAP70 (cilia and flagella associated protein 70)
- CLCA1 (chloride channel accessory 1)
- CORO1A (coronin 1A)
- CPTP (ceramide-1-phosphate transfer protein)
- CRYGB (crystallin gamma B)
- CRYM (crystallin mu)
- CTNNBIP1 (catenin beta interacting protein 1)
- DCLRE1A (DNA cross-link repair 1A)
- DGAT1 (diacylglycerol O-acyltransferase 1)
- DOLK (dolichol kinase)
- E4F1 (E4F transcription factor 1)
- EDIL3 (EGF like and discoidin domains 3)
- ERN1 (endoplasmic reticulum to nucleus signaling 1)
- ERO1A (endoplasmic reticulum oxidoreductase 1 alpha)
- F2 (coagulation factor II, thrombin)
- FAM117A (family with sequence similarity 117 member A)
- FKBP2 (FKBP prolyl isomerase 2)
- FNDC11 (fibronectin type III domain containing 11)
- FOXC1 (forkhead box C1)
- FUZ (fuzzy planar cell polarity protein)
- GMIP (GEM interacting protein)
- GRIP2 (glutamate receptor interacting protein 2)
- GRM4 (glutamate metabotropic receptor 4)
- GUCA2A (guanylate cyclase activator 2A)
- H2AC14 (H2A clustered histone 14)
- HSPA1A (heat shock protein family A (Hsp70) member 1A)
- HTR6 (5-hydroxytryptamine receptor 6)
- IFIT2 (interferon induced protein with tetratricopeptide repeats 2)
- ITGA5 (integrin subunit alpha 5)
- KIR2DL5A (killer cell immunoglobulin like receptor, two Ig domains and long cytoplasmic tail 5A)
- KREMEN2 (kringle containing transmembrane protein 2)
- LEFTY2 (left-right determination factor 2)
- LIAS (lipoic acid synthetase)
- LMTK1 (lemur tail kinase 1)
- LRRC61 (leucine rich repeat containing 61)
- LZTR1 (leucine zipper like post translational regulator 1)
- MAL (mal, T cell differentiation protein (MAL blood group))
- MAP6D1 (MAP6 domain containing 1)
- MEGF6 (multiple EGF like domains 6)
- MFSD12 (major facilitator superfamily domain containing 12)
- MMP17 (matrix metallopeptidase 17)
- MOB3B (MOB kinase activator 3B)
- MTNAP1 (mitochondrial nucleoid associated protein 1)
- NDST2 (N-deacetylase and N-sulfotransferase 2)
- NEUROD6 (neuronal differentiation 6)
- NR0B2 (nuclear receptor subfamily 0 group B member 2)
- OXLD1 (oxidoreductase like domain containing 1)
- PIGR (polymeric immunoglobulin receptor)
- PP14571
- PRKRIP1 (PRKR interacting protein 1)
- PSMB10 (proteasome 20S subunit beta 10)
- RAD54L (RAD54 like)
- RBPJL (recombination signal binding protein for immunoglobulin kappa J region like)
- REM1 (RRAD and GEM like GTPase 1)
- RFXANK (regulatory factor X associated ankyrin containing protein)
- RNASEL (ribonuclease L)
- RRAS (RAS related)
- SAMHD1 (SAM and HD domain containing deoxynucleoside triphosphate triphosphohydrolase 1)
- SDS (serine dehydratase)
- SERPINH1 (serpin family H member 1)
- SLC2A6 (solute carrier family 2 member 6)
- SLC46A3 (solute carrier family 46 member 3)
- SLC66A3 (solute carrier family 66 member 3)
- SLC8B1 (solute carrier family 8 member B1)
- SMA4
- SNTA1 (syntrophin alpha 1)
- SPEF1 (sperm flagellar and cilia associated 1)
- STAC (SH3 and cysteine rich domain)
- SURF2 (surfeit 2)
- TBL3 (transducin beta like 3)
- TCIRG1 (T cell immune regulator 1, ATPase H+ transporting V0 subunit a3)
- TEDC2 (tubulin epsilon and delta complex 2)
- TMEM127 (transmembrane protein 127)
- TMPRSS5 (transmembrane serine protease 5)
- TNFSF13 (TNF superfamily member 13)
- TRPM2 (transient receptor potential cation channel subfamily M member 2)
- TTC4 (tetratricopeptide repeat domain 4)
- VPS39 (VPS39 subunit of HOPS complex)
- XYLT2 (xylosyltransferase 2)
- ZGPAT (zinc finger CCCH-type and G-patch domain containing)
- ZNF14 (zinc finger protein 14)
- ZNF394 (zinc finger protein 394)
- ZNF408 (zinc finger protein 408)
- ZNF580 (zinc finger protein 580)
- ZNF701 (zinc finger protein 701)
